Organism: Homo sapiens
Source: Enrichr library HDSigDB Human 2021
Set type: gene signatures collected for Huntington's disease research
Resource: https://www.hdinhd.org/

Genes (115):
- TMEM158 (transmembrane protein 158)
- RARB (retinoic acid receptor beta)
- TGFA (transforming growth factor alpha)
- BZW1 (basic leucine zipper and W2 domains 1)
- SEC14L1 (SEC14 like lipid binding 1)
- PRKCB (protein kinase C beta)
- PLXDC1 (plexin domain containing 1)
- CNR1 (cannabinoid receptor 1)
- LYNX1 (Ly6/neurotoxin 1)
- CRYAB (crystallin alpha B)
- B3GNT2 (UDP-GlcNAc:betaGal beta-1,3-N-acetylglucosaminyltransferase 2)
- PFKP (phosphofructokinase, platelet)
- CHST1 (carbohydrate sulfotransferase 1)
- PDE10A (phosphodiesterase 10A)
- EPB41L3 (erythrocyte membrane protein band 4.1 like 3)
- RASGRP2 (RAS guanyl releasing protein 2)
- COCH (cochlin)
- KCNIP2 (potassium voltage-gated channel interacting protein 2)
- COPG1 (coat protein complex I subunit gamma 1)
- ID4 (inhibitor of DNA binding 4)
- SLMAP (sarcolemma associated protein)
- HLF (HLF transcription factor, PAR bZIP family member)
- ITPR1 (inositol 1,4,5-trisphosphate receptor type 1)
- JUN (Jun proto-oncogene, AP-1 transcription factor subunit)
- PENK (proenkephalin)
- PMEPA1 (prostate transmembrane protein, androgen induced 1)
- SEMA7A (semaphorin 7A (JohnMiltonHagen blood group))
- EGR1 (early growth response 1)
- MYT1L (myelin transcription factor 1 like)
- RYR1 (ryanodine receptor 1)
- PDE1B (phosphodiesterase 1B)
- TBC1D8 (TBC1 domain family member 8)
- MAL (mal, T cell differentiation protein (MAL blood group))
- SHANK3 (SH3 and multiple ankyrin repeat domains 3)
- GPM6B (glycoprotein M6B)
- AHCYL1 (adenosylhomocysteinase like 1)
- ABCA3 (ATP binding cassette subfamily A member 3)
- ADORA1 (adenosine A1 receptor)
- CA12 (carbonic anhydrase 12)
- RGS9 (regulator of G protein signaling 9)
- ATL2 (atlastin GTPase 2)
- RASGRP1 (RAS guanyl releasing protein 1)
- MYO18A (myosin XVIIIA)
- CAMK4 (calcium/calmodulin dependent protein kinase IV)
- GAMT (guanidinoacetate N-methyltransferase)
- GNA12 (G protein subunit alpha 12)
- ATP2A2 (ATPase sarcoplasmic/endoplasmic reticulum Ca2+ transporting 2)
- PPP1R3C (protein phosphatase 1 regulatory subunit 3C)
- CA2 (carbonic anhydrase 2)
- PRADC1 (protease associated domain containing 1)
- CHN1 (chimerin 1)
- HSPH1 (heat shock protein family H (Hsp110) member 1)
- GJA1 (gap junction protein alpha 1)
- ATP2B2 (ATPase plasma membrane Ca2+ transporting 2)
- ARC (activity regulated cytoskeleton associated protein)
- GABRD (gamma-aminobutyric acid type A receptor subunit delta)
- TESC (tescalcin)
- EGR2 (early growth response 2)
- ITPKA (inositol-trisphosphate 3-kinase A)
- KLC1 (kinesin light chain 1)
- CCM2 (CCM2 scaffold protein)
- NTM (neurotrimin)
- HRH3 (histamine receptor H3)
- ATP1A2 (ATPase Na+/K+ transporting subunit alpha 2)
- CORO2B (coronin 2B)
- GPD1 (glycerol-3-phosphate dehydrogenase 1)
- SMAD7 (SMAD family member 7)
- NPAS2 (neuronal PAS domain protein 2)
- DUSP14 (dual specificity phosphatase 14)
- GAD1 (glutamate decarboxylase 1)
- HSP90B1 (heat shock protein 90 beta family member 1)
- KITLG (KIT ligand)
- ARPP21 (cAMP regulated phosphoprotein 21)
- IER5 (immediate early response 5)
- GPRC5B (G protein-coupled receptor class C group 5 member B)
- NDRG1 (N-myc downstream regulated 1)
- SLC4A4 (solute carrier family 4 member 4)
- CNP (2',3'-cyclic nucleotide 3' phosphodiesterase)
- CSRP1 (cysteine and glycine rich protein 1)
- HSP90B2P (heat shock protein 90 beta family member 2, pseudogene)
- CLIC4 (CLIC family member 4)
- SCD (stearoyl-CoA desaturase)
- STRN (striatin)
- GAB1 (GRB2 associated binding protein 1)
- MBP (myelin basic protein)
- PTPN5 (protein tyrosine phosphatase non-receptor type 5)
- ZNF706 (zinc finger protein 706)
- DDIT4L (DNA damage inducible transcript 4 like)
- RASD2 (RASD family member 2)
- FBXW11 (F-box and WD repeat domain containing 11)
- PPP1R1B (protein phosphatase 1 regulatory inhibitor subunit 1B)
- TRIM2 (tripartite motif containing 2)
- RGS4 (regulator of G protein signaling 4)
- CPLX1 (complexin 1)
- SEZ6L2 (seizure related 6 homolog like 2)
- GPR83 (G protein-coupled receptor 83)
- HOMER1 (homer scaffold protein 1)
- APC (APC regulator of Wnt signaling pathway)
- HTRA1 (HtrA serine peptidase 1)
- KCNAB1 (potassium voltage-gated channel subfamily A regulatory beta subunit 1)
- LYNX1-SLURP2 (LYNX1-SLURP2 readthrough)
- ACLY (ATP citrate lyase)
- CACNG4 (calcium voltage-gated channel auxiliary subunit gamma 4)
- FOXP1 (forkhead box P1)
- CDS2 (CDP-diacylglycerol synthase 2)
- CACNA2D3 (calcium voltage-gated channel auxiliary subunit alpha2delta 3)
- NNAT (neuronatin)
- ARPP19 (cAMP regulated phosphoprotein 19)
- IGFBP4 (insulin like growth factor binding protein 4)
- PPP1R1A (protein phosphatase 1 regulatory inhibitor subunit 1A)
- ST8SIA3 (ST8 alpha-N-acetyl-neuraminide alpha-2,8-sialyltransferase 3)
- CX3CL1 (C-X3-C motif chemokine ligand 1)
- FOXO1 (forkhead box O1)
- RNF112 (ring finger protein 112)
- DMKN (dermokine)

Gene list: Genes Down-Regulated In Expression In Striatum From 6 Wk R6/2 HD Mice GSE1980
Study: GSE1980
